Cell-essential genes in SNU-C5
Homo sapiens, BioGRID ORCS

Genes with a Scaled Bayesian Factor (BF) greater than 0 were identified as fitness genes (hits) for this cell line in this CRISPR screen. The modified BAGEL analysis computed gene-level BFs by the sgRNAs by averaging them instead of summing them. A 5% FDR threshold was used.

Cells: SNU-C5 (Cecum Cancer Cell Line)
Setup: Timecourse, 14 Days
Phenotype: cell proliferation
Library: Human CRISPR Library v.1.1 (CRISPRn, knockout, Cas9)
Format: Pool, negative selection
Genes scored: 17995
Analysis: BAGEL
Hit criterion: Score.1 (Bayes Factor) > 0.0
Study: Behan FM (2019), PMID 30971826

Hits (1456):
H2BC9, H2BC7, H2BC3, HAUS3, GTPBP4, GTF2A2, FAU, FAM86B1, EIF4A3, EIF1AX, EEF2, DYNC1I2, DTYMK, DDX56, DDX54, DARS1, CPSF3, COPS5, CLP1, CKAP5, CHMP2A, CDK1, CDC7, CDC27, CDC20,
CCT6A, CCT3, BRF2, BIRC5, BCL2L2-PABPN1, BANF1, AURKB, ATP6V1A, ATP6V0D1, ATP6V0C, ARL2, ANAPC10, ABCE1, YRDC, XAB2, WEE1, VPS28, VPS25, VCP, UXT, UBL5, UBE2I, POLR1F, TUBB, TTC27,
THOC2, ELOC, SUPT5H, SSU72, SRSF3, SRSF2, SRP54, SPC25, SNRPG, SNRPF, SNRPE, SNRPD3, SNRPD1, SNRPA1, SMU1, SLU7, SF3B5, SF3B3, SF3B6, SF1, SEC61G, SACM1L, RUVBL2, RSL24D1, RRN3,
RRM1, RPSA, RPS7, RPS4X, RPS3, RPS29, RPS28, RPS23, RPS21, RPS20, RPS19, RPS18, RPS15A, RPS15, RPS14, RPS12, RPL8, RPL7A, RPL5, RPL37A, RPL36A, RPL34, RPL32, RPL31, RPL30,
RPL3, RPL27A, RPL26, RPL23, RPL21, RPL18A, RPL15, RPL13, RPL12, RPL11, RPAP1, RPA3, RPA1, RGPD6, RBMX, RAN, PUF60, PSMD11, PSMC4, PSMB6, PSMB4, PSMA6, PSMA3, PSMA2, PRPF38A,
PRPF19, PPWD1, PPIAL4G, PPIA, POLR3B, POLR3A, POLR2K, POLR2A, POLD1, PLK1, PHB1, PCNA, PAFAH1B1, ORC6, NUTF2, NPIPA5, NOP58, SNU13, NEDD1, NCBP1, CIAO3, NAPA, NAA38, MED6, MAD2L1,
LSM3, KIF23, KIF11, HSPA9, HSPA8, HNRNPL, HMGCS1, H2BC15, NAMPT, RPS8, MDN1, PHB2, MARS1, KIF18A, NARS1, CTCF, GSPT1, GPN2, RPL19, SARS1, RPL24, MCM2, RPL17, RPS2, RANGAP1,
RPL38, TUBA1B, CDC6, RBX1, EIF3E, UBTF, UBA52, SMC1A, LSM5, NAT10, SCFD1, MAT2A, NIFK, DTL, NSF, PMF1, COPB2, MCM7, IGBP1, SKP1, DYNLRB1, COPB1, HINFP, GPN1, ESPL1,
TSR2, LRR1, DDB1, MED30, TUBGCP4, PSMA7, MAK16, SRSF1, GINS2, HAUS6, RAD51, INTS11, SPC24, SART3, SPOUT1, ADSL, HNRNPK, CTDP1, MED11, TUBG1, NUP85, TIMM23, NSA2, WDR33, POLR2B,
NUBP1, GINS1, SNRNP27, EIF2B2, RACGAP1, PSMB3, WRN, DBR1, SNRNP200, RHEB, INTS9, PRPF8, PLK4, LSM2, CNOT3, RPL7, DHFR, USP39, SNRPD2, SEC61A1, COPS8, CDC23, COPS6, NCBP2, POLR2G,
KRR1, AQR, TICRR, PRPF31, HEATR1, RFC5, LUC7L3, WDR1, CRNKL1, AARS1, UTP4, SPDL1, CDC16, WDR75, TANGO6, SMC5, ARIH1, PRELID1, ERCC3, RRS1, PFDN6, MFAP1, KAT8, SNRNP25, EIF2S3,
NOP56, MPHOSPH10, PPIL2, DHDDS, UFD1, TAF6, NAA50, SNW1, SAMM50, PSMC6, CFL1, BUD31, CAPZB, PMPCA, RPL36, ACTL6A, ECD, NUP93, CDK9, CCNK, ACTR10, PPAN, CSE1L, NOP16, SF3A3,
TOPBP1, SDAD1, PSMB1, POLD2, SAE1, NSL1, HAUS5, USP36, VARS1, PWP2, RPS11, POLR2F, UTP20, LSM7, INCENP, FBXO5, EIF2B3, NUF2, LSM4, BUB3, POP5, TPX2, EXOSC3, RPL6, LAS1L,
EPRS1, SEC13, MYC, CDT1, PSMA4, ALDOA, PKMYT1, ELL, GTF2B, SF3B4, PRPF4, YARS1, RPL10A, DHX15, POLR2E, TRMT112, NIP7, PPP1R10, GMPS, MCM6, TSG101, POLR2C, U2AF1, NKAP, RPS16,
ERH, U2AF2, RSL1D1, RPL13A, SDE2, PSMD6, RBM17, ANAPC1, PMF1-BGLAP, KIN, EXOSC2, CFAP298, GUK1, EFTUD2, DHX37, PSMB5, CEBPZ, RPP14, EIF3B, ISCU, ATP6V1B2, POLR2D, BUD23, POLR1B, TUT1,
EXOSC7, RFK, PPP1R11, IMP4, PELO, CHEK1, CARS1, TBC1D3F, TRAPPC8, SYF2, PSMB2, CDC45, ZPR1, RNF113A, ATR, CCT8, MED31, UPF2, XRCC6, NDE1, EXOSC9, EIF6, GNL3, SAP30BP, WDR43,
RPL35A, NVL, MED20, TRNT1, HAUS4, RPS5, DDX18, TONSL, RPLP0, RAB10, MYBBP1A, GINS4, EXOSC4, FARSB, NLE1, CPSF1, RPS27A, PPP1R12A, TSLIG1, TXNL4B, ZBTB35, DKC1, CENPW, QARS1, ARGLU1,
RFC2, ZBTB11, SMC6, EIF4E, EEF1A1, SNAP23, ELAC2, TTC1, BMS1, UTP6, SRP19, KANSL2, ABCB7, SRSF7, ATP6V1H, ANAPC2, NPLOC4, INTS4, NOP14, DDX27, RPLP1, ZNHIT2, TBL3, MED4, TOP2A,
UTP23, RCL1, PCBP1, CDC5L, ACTR1A, PRC1, EIF2B4, PGD, SNRNP70, NMD3, RPL18, KARS1, NUP160, PPP4C, EIF3D, MTREX, COPA, COPS2, SGO1, EXOSC6, SLC7A6OS, STX18, PAM16, TRPM7, SNAPC4,
PRIM1, AATF, POLD3, HAUS1, CSTF3, LYRM4, H2BC11, PSMC3, METTL16, TARDBP, POLR2H, OGT, PDCD11, EIF3I, SYMPK, DUT, MEPCE, NOL6, EIF3F, POLA2, MTBP, MED28, ARCN1, CPSF2, GTF2E1,
CHAF1B, DIMT1, H3C13, RCC1, IPO7, NAPG, CMPK1, ANKLE2, POLR2L, SRBD1, WDR18, MZT1, RPL23A, BCAS2, TARS1, LARS1, RBM25, TUBGCP3, SBDS, UPF1, CENPM, THOC5, BUB1, RAD21, ELOB,
THOC3, DAD1, RNPC3, GPKOW, PLRG1, GNL3L, RIOK2, MCM5, PDCD7, PSMB7, PPIE, PSMA5, KNL1, SNAPC1, PCF11, RPL7L1, RPL14, ATP6V1E1, URI1, RFC3, RFC4, SMC3, RPS13, TBCD, BRF1,
SPRTN, NUP133, LSG1, RPP38, SRRT, ISG20L2, NOL9, WDR36, SMG1, GTF3C5, DNM2, ABT1, TAF7, TOP1, TPT1, RPF2, RNF20, DHX9, BCLAF1, COPZ1, TBCB, ZNG1A, CWC22, NGDN, RBBP5,
DDX47, DDX41, UTP15, PREB, SEM1, DMAP1, RBBP4, TAF1A, SPCS3, NUDT21, EIF5, CDC123, DDX52, ZNF207, EIF3A, TNPO3, TMED10, H2BC18, POLR3E, TXNL4A, RPS9, POLR2I, IMP3, EIF2S1, DDX10,
CCT2, CDCA8, GRPEL1, NUMA1, PPIL4, UROD, LTO1, RPL35, RRP15, CRCP, CENPN, CHMP6, EIF2S2, BOP1, HNRNPH1, PSMD3, GPATCH1, IFITM3, LCE1E, CDC37, PSMD2, RRM2, PAK1IP1, DENR, AFG3L2,
ZCCHC9, RPP30, MED12, ISCA1, HSPE1, DHX16, SF3B2, SSRP1, PRPF38B, SNRPB, TBP, MED22, GTF2F2, DHX8, SNF8, PSMD14, GMPPB, TAF1C, BRIX1, AP2S1, POTEM, RBM10, TAF10, PFDN2, CENPK,
EIF1AD, MTHFD1, INTS2, XRN2, WDR12, DDX21, TUBGCP6, TRAPPC3, DBF4, NOC2L, OGDH, TOMM22, MED27, ANAPC5, FDX2, GNL2, PSMD13, INTS7, RPA2, RBM14, MASTL, PABPN1, POP4, PCYT1A, NOL7,
RPP21, UBA2, EXOSC5, SYS1, SS18L2, CCT5, HMGCR, PRPF40A, PRMT5, XPO5, ATP6V1G1, NPAT, EXOC3, THOC1, MT1E, USP5, PAF1, LCE1A, RUVBL1, PPP1CB, H2BC4, POLR3K, GTF2E2, ALYREF, LDHA,
EFL1, EIF4G2, RPLP2, FARSA, NEDD8, SDHC, USPL1, SLC9B1, EIF4G1, COPE, RTF2, PCBP2, AHCTF1, YBX1, ARMC7, CCNA2, MCM4, LIG1, TFRC, NRDE2, UTP11, IDH3A, EIF1, RPL27, GARS1,
GAK, U2SURP, DYNC1H1, CCT7, VDAC1, RAD1, SF3A2, PDRG1, YJU2, CLNS1A, RRP1, ATP1A1, WARS1, WDR82, PHF5A, TUBGCP2, RACK1, TAF1, ATP6V1F, CIAO2B, RARS1, HAUS2, RAE1, DDX59, LYRM7,
EXOSC8, UBA1, SF3A1, FCF1, XRCC5, UTP25, GBF1, NUBP2, FSAF1, NCAPG, RPL4, BCL2L1, PSMC1, NRF1, NSMCE2, FBL, HAUS8, CCNH, HARS1, AGAP6, PPP2R1A, TOMM40, NDC80, UTP18, UBE2C,
PKM, TAF1B, SETD1A, NXT1, USP17L5, ORC1, CDC73, SUPT4H1, NOP10, RPS24, ANAPC4, LTV1, ZNF143, LENG1, ATP6AP2, CHCHD4, GGPS1, PRELID3B, KCMF1, TEX10, PRPF3, CIAPIN1, RNPS1, WDHD1, RNGTT,
GTF3C1, POLR1C, PSMD1, SMNDC1, SDHD, PPP1R2, HCFC1, SMARCA5, SMC4, CCNC, TOP3A, NDOR1, POMP, ALG1L1P, PSMG4, SMG6, YY1, PIK3R4, NSMCE4A, RABGGTB, ORC4, NUP214, DNAJC17, DNAJC11, SNRNP35,
PLGLB2, MED29, CDC26, CTR9, TPR, DDX49, VCY, TSR1, PHAX, GPS1, ZC3H18, PCID2, UBB, RPL22, EIF3CL, FNTA, DSN1, NRBP1, KRTAP5-10, RMP64, JTB, HAUS7, PES1, ATP6V0B, LYRM2,
CHAF1A, SUPT6H, ATP5MG, PWP1, TUBA1C, SRCAP, HDAC3, MED21, RBBP8, TRAPPC1, ENY2, FAM50A, POLR3C, BRD4, PRAMEF6, DHFR2, RIOK1, PRMT1, STIL, TGS1, PPP1R7, MRPS21, TAF2, DDX20, SSB,
YAE1, CLTC, ELP3, CINP, ICE1, DDX6, FAM32A, TCP1, EIF3C, ETF1, URB1, H2AC16, ATP6V1D, ADSS2, RPS6, PSMA1, INTS3, CACTIN, CFLAR, ERCC2, EIF5A, OLA1, DHX36, TRAPPC11, CHERP,
WDR25, FIP1L1, SNAPC3, EIF4A1, COXFA4, CDCA5, NOL10, VPS35, TACC3, H2AC14, CUL3, POLE2, SSX4, GTF3A, DNAJA3, BACC1, MFN2, IK, BUB1B, RBM19, SIN3A, TOE1, GINS3, POLR1H, S100G,
HNRNPU, GEMIN5, ZNF830, ASH2L, DR1, POLR3F, TPRKB, CDK11A, AMD1, PRPF18, POP7, ZWINT, DDOST, ERVW-1, GTF3C2, SOD1, SRPRA, PRPF6, CSNK2B, YKT6, GOSR2, CSNK1A1, FAM204A, DCTN2, COPS4,
CDK7, TUBGCP5, ABCF1, TIMELESS, KIF4A, SLC7A5, H2BC21, TIMM44, SAP18, SLC39A7, RPAP2, RPL29, PTPN20, PFAS, TFIP11, DHX38, CEP192, KRT86, DDX39B, OSGEP, THOC7, PABPC1, AFG2B, PSMG3, DEFB128,
SUGP1, ACTR2, MCRS1, WDR3, RABL2A, NUS1, DZIP3, UBAP1, INO80, GTF2IRD2B, NDUFB9, CCDC174, BNIP1, DNAJC9, CENATAC, TXN, SMC2, RINT1, POP1, UBE2M, DSCR4, NUCLEOLIN, RPE, 729574, SBNO1,
VIRMA, NAA20, SKA1, KRTAP9-2, ATP6V1C1, RIMBP3B, PRRC1, NUP54, TBCA, DCTN6, RDM1, TIMM13, KRTAP5-6, ECT2, FPGS, THG1L, THAP1, TRIM49D1, CCDC59, CCDC107, FCGR1BP, GTF2A1, RPAP3, IPO13, RAB6A,
TIMM9, RBBP6, RBM18, KANSL1, BUD13, DIS3, NT5C3A, CCND1, POTEJ, GGTLC2, H2BC13, IPO11, MCM3, DROSHA, SASS6, NOM1, COPS3, SLC35B1, GML, SFPQ, NAA15, NOTCH2NLA, DDX5, EIF2B5, TTK,
RBMX2, NUDC, ANGPTL3, ESCO2, MMS22L, PRDX3, NUP205, WDR5, LSM6, WDR83, ARF4, HTATSF1, TRRAP, CCAR1, MCM3AP, TMA16, RRP7A, AKIRIN2, TPI1, NOPCHAP1, MRPL58, AHCY, TLK2, WDR70, PTP4A1,
YWHAE, ZCRB1, TUBB4B, NHLRC2, CENPC, NFYC, ENO1, MTOR, LSM11, WDR24, ATP6AP1, SKAP2, MIS12, RTTN, AZI2, FZR1, URB2, PRKAG1, MRPL34, MED9, CYCS, EIF3G, SRSF11, NOL12, NCAPH,
MED10, KRTAP5-11, MAX, CLASRP, H2AC15, ALG11, ACTR6, SUCLA2, MT1H, ILF2, MCTS1, YJU2B, ZBTB17, DDX23, CCT4, DLST, KRTAP4-11, DPH3, NUP107, OPA1, DDX51, DDX1, ESS2, EBNA1BP2, SLC25A3,
POLE, PDPK1, SLC4A7, PISD, MED26, RHOQ, POLR1A, VPS72, H3-3B, SINHCAF, DCTN3, NRBF2, THAP11, WDR46, TRIM49, DCTN5, SPCS2, HIGD1A, ELP4, CCDC86, NSMCE3, YEATS4, ZNF98, INTS5, PLA2G10,
SNRNP40, ZNHIT6, CDC40, TVP23C-CDRT4, ARFRP1, LCE1F, SNAPC2, IMPDH2, DDX24, CENPT, ZFP14, CHMP3, ORC5, MYH9, HMGA1, MAPK1, TBL1XR1, RPL10, H3-4, RBM39, RWDD4, AK6, BCCIP, EEF1G, VPS52,
NDUFB10, KRT81, GPATCH8, CWF19L2, ATP2A2, PYROXD1, HJURP, AFG2A, BYSL, SEH1L, KRTAP9-4, MRPS5, SKIC8, TOR1AIP2, TTF1, RIC1, IGLON5, WNK1, FNTB, ARHGAP11A, TAX1BP3, METTL14, TRIAP1, ZNF407, PELP1,
EEF1B2, PGGT1B, TIPARP, UQCRH, CRCT1, CTNNBL1, QRSL1, PTPN11, NAA10, GEMIN6, HNRNPM, UQCRB, DDX46, TCERG1, TCEAL7, RBM28, KDM8, COG8, ACLY, NOP53, INTS6, DHX33, TAF8, PRR13, TIMM17A,
PTMS, GEMIN7, CDC42, DNAJA1, TELO2, RAB28, TRAPPC5, RPS10, PRPF39, PPP6R3, MICOS10, ZC3H8, ESF1, WDR77, CENPA, SPRYD4, PNPT1, RPF1, ARPP19, EIF3J, RBM48, SCGB1C1, ZMAT5, DUXA, PRKAA2,
RAMAC, EIF5AL1, MRPS31, PNN, SNRPC, PIK3C3, EIF4H, SRFBP1, TRAIP, EXOSC10, H2BC6, NOLC1, H3C14, NHP2, RPS25, NFYB, LUC7L2, TUBG2, NUP98, RNASEK, NUP58, EWSR1, UTP14A, CENPL, ZNF335,
MRGBP, HSPD1, DPPA3, KRT8, SEC16A, STARD7, KPNB1, GRWD1, BORA, UQCRFS1, COPG1, CPSF6, POLA1, GSK3B, HNRNPF, RNMT, NEK2, TUBE1, H3C15, TAF12, CENPI, IFNL2, DONSON, RUMY4, CNOT9,
LEMD2, HBS1L, MED24, SNRNP48, DOHH, KDELR3, ERCC6-PGBD3, SPRR2G, COIL, TSEN2, EIF5B, GTF2F1, GEMIN2, HNRNPA1, VTI1B, ELOF1, KANSL3, TEDC1, ZNG1C, POLR2M, RPL37, MRPS14, VPS29, FTSJ3, ZNF107,
NELFCD, PFN1, HEPN1, PRAMEF5, LLPH, METTL15, ZNF486, UBE2L3, RMP24, PPIL1, SCAF11, VPS13D, TIMM22, E4F1, DHPS, TRAPPC13, LGALS9, MVK, KRTAP5-1, BNIP3, CLINT1, UVRAG, NOC4L, KXD1, DEFB103B,
PTPA, BANP, SRSF10, RBMXL1, RTCB, MPHOSPH6, GOLGA6A, HMGB3, RPRD1B, CAB39, COX20, INTS12, SDHB, PRRC2A, PDE4DIP, WAC, PPP1CA, TSEN15, TAS2R43, RTF1, NOC3L, TBCE, USP12, CRKL, RNF8,
FKBP1A, DPAGT1, USP10, GAGE12H, PDCL2, MRPL17, HUS1, ZNF596, ZNF730, CNOT7, GLS, RBM42, VPS37A, PSMD7, WDR48, EXOC5, BRAF, MMS19, AKR1B15, ARMC10, SMARCE1, EXOC2, CENPE, TMX2, CCDC12,
LCE5A, UBE2D2, SPMIP10, HSP90B1, CTAG1B, NOP9, ANAPC11, PSMC2, SCD, SSX2, DNM1L, KRTAP21-1, YTHDC1, CBX3, ZNF148, GRAMD1C, FNBP1, PHGR1, RBM22, NSMCE1, LARP7, SRP14, ATXN10, CHCHD3, LETM1,
METTL1, XRCC3, GNAQ, TSEN34, WDR7, RIF1, PNISR, CLSPN, SLC25A38, C1orf87, UBE2NL, SKA3, MAU2, RAC1, ING3, ATAD5, C2orf76, METAP1, KDM2A, GBP5, SELENOK, SLC25A40, RNF40, CMTR1, RPTOR,
KRTAP5-8, RBSN, CDK2, TMEM167A, DIDO1, NOB1
